Organism: Mus musculus (genes given as human orthologs)
Source: ChEA3 benchmark signatures
Content: genes that go up after a single transcription factor is knocked out, knocked down or overexpressed (GEO study)

Genes (277):
ACAT2, ACO2, ACOT7, ACTB, ACTG1, AKR1A1, ALDOA, ALDOC, AMPH, AP2M1, APLP1, APOE, APP, ARHGDIA, ARHGDIG, ARPC2, ATP1B1, ATP5F1A, ATP5F1D, ATP5MC3, ATP5MF, ATP5PB, ATP5PD, ATP5PF, ATP6AP1,
ATP6AP2, ATP6V0C, ATP6V0D1, ATP6V0E2, ATP6V1A, BASP1, BEX1, BEX2, BEX3, BHLHE22, BNIP3, BSG, CALM2, CALR, CCT5, CCT6A, CD24, CD81, CFL1, CHCHD2, CHGB, CHST1, CKB, CNTN1, COX4I1,
COX5A, COX5B, COX6A1, COX6B1, COX6C, COX7A2, COXFA4, CPE, CRMP1, CST3, CTNNB1, CTXN1, DBI, DDN, DNER, DPYSL2, DSTN, DYNLL1, EEF1A1, EEF1A2, EEF1B2, EEF1G, EEF2, EIF1B, EIF3F,
EIF4A1, EIF4A2, EIF5A, ELOB, ENC1, ERO1A, FABP7, FEZ1, FNBP1L, FTH1, GABARAP, GAP43, GAPDH, GNB2, GNG3, GPM6A, GPX4, HIGD2A, HINT1, HSBP1, HSP90AA1, HSP90AB1, HSPA8, HSPD1, ITM2C,
LAPTM4A, LDHA, LDHB, LY6H, MAP1LC3A, MDH2, MFGE8, MIEN1, MIF, MLF2, MORF4L1, MORF4L2, MPC1, MRFAP1, MT1A, MT2A, MT3, MYL6, NACA, NCKAP1, NDFIP1, NDRG4, NDUFA1, NDUFA12, NDUFA13,
NDUFA3, NDUFA8, NDUFB5, NDUFC1, NDUFV3, NEDD8, NME1, NME2, NNAT, NPTN, NREP, NRGN, NSG2, OAZ1, OLFM1, OLIG1, OXCT1, PABPC1, PDCD5, PEBP1, PFN2, PGAM1, PGK1, PGRMC1, PIGQ,
PKM, PPIA, PPIB, PPP1CA, PPP2R1A, PRNP, PSAP, PSMA2, PSMB4, PSMB6, PSMB7, PTGES3, PTMA, RAB3A, RBBP7, RHEB, RPL10, RPL10A, RPL11, RPL13, RPL13A, RPL15, RPL18, RPL18A, RPL19,
RPL23, RPL23A, RPL24, RPL26, RPL28, RPL3, RPL32, RPL35, RPL35A, RPL36A, RPL36AL, RPL37A, RPL38, RPL4, RPL41, RPL6, RPL7A, RPL8, RPL9, RPLP0, RPLP1, RPLP2, RPS10, RPS11, RPS14,
RPS15, RPS15A, RPS17, RPS2, RPS20, RPS21, RPS23, RPS24, RPS26, RPS27A, RPS28, RPS29, RPS4X, RPS5, RPS7, RPS8, RPSA, RTN1, RTN3, SDHB, SELENOW, SEPTIN5, SERINC1, SERPINE2, SLC25A4,
SLC3A2, SNAP25, SNAP47, SNCA, SNX17, SNX3, SPARCL1, SQLE, STMN1, STMN2, STMN3, STMN4, TCP1, TECR, THY1, TKT, TMA7, TMSB10, TMSB4X, TOMM6, TPI1, TSC22D1, TSPAN13, TSPAN3, TSPYL4,
TUBA1A, TUBA1B, TUBB2A, TUBB2B, TUBB3, UBA52, UBC, UCHL1, UQCR11, UQCRB, UQCRC1, UQCRC2, UQCRFS1, UQCRH, VCP, VDAC1, VDAC2, VDAC3, VPS28, VSNL1, VTI1B, WASF1, YWHAB, YWHAE, YWHAH,
YWHAQ, ZBTB18

Experiment: MEF2A KD MOUSE GSE47150 CREEDSID GENE 367 UP
